Organism: Homo sapiens
Source: Enrichr library LINCS L1000 Chem Pert
Set type: genes differentially expressed after treatment with a drug or compound
Resource: https://clue.io/

Up-regulated or higher (70):
- ACVR1B (activin A receptor type 1B)
- ADCY2 (adenylate cyclase 2)
- ADH5 (alcohol dehydrogenase 5 (class III), chi polypeptide)
- AMACR (alpha-methylacyl-CoA racemase)
- ANP32A (acidic nuclear phosphoprotein 32 family member A)
- AP2S1 (adaptor related protein complex 2 subunit sigma 1)
- ASRGL1 (asparaginase and isoaspartyl peptidase 1)
- ASS1 (argininosuccinate synthase 1)
- BMP7 (bone morphogenetic protein 7)
- C11ORF48
- C11orf71 (chromosome 11 open reading frame 71)
- C2CD5 (C2 calcium dependent domain containing 5)
- C5 (complement C5)
- CASP1 (caspase 1)
- CBLL1 (Cbl proto-oncogene like 1)
- CCDC30 (coiled-coil domain containing 30)
- CCL25 (C-C motif chemokine ligand 25)
- CDC27 (cell division cycle 27)
- CDH3 (cadherin 3)
- CDHR1 (cadherin related family member 1)
- CEP76 (centrosomal protein 76)
- COL8A2 (collagen type VIII alpha 2 chain)
- CPA4 (carboxypeptidase A4)
- CPD (carboxypeptidase D)
- CROCC (ciliary rootlet coiled-coil, rootletin)
- CRTC3 (CREB regulated transcription coactivator 3)
- CRY2 (cryptochrome circadian regulator 2)
- CYP2W1 (cytochrome P450 family 2 subfamily W member 1)
- DAPK1 (death associated protein kinase 1)
- DCAF10 (DDB1 and CUL4 associated factor 10)
- DEFB1 (defensin beta 1)
- DNAH9 (dynein axonemal heavy chain 9)
- DNMT1 (DNA methyltransferase 1)
- DRD2 (dopamine receptor D2)
- DYNC2LI1 (dynein cytoplasmic 2 light intermediate chain 1)
- EPOR (erythropoietin receptor)
- ERLIN1 (ER lipid raft associated 1)
- FBXO9 (F-box protein 9)
- GAPDH (glyceraldehyde-3-phosphate dehydrogenase)
- GNG5 (G protein subunit gamma 5)
- GRID2 (glutamate ionotropic receptor delta type subunit 2)
- GYS1 (glycogen synthase 1)
- HSD17B11 (hydroxysteroid 17-beta dehydrogenase 11)
- IGF1R (insulin like growth factor 1 receptor)
- IGHM (immunoglobulin heavy constant mu)
- INVS (inversin)
- JUN (Jun proto-oncogene, AP-1 transcription factor subunit)
- LSM14A (LSM14A mRNA processing body assembly factor)
- MAIP1 (matrix AAA peptidase interacting protein 1)
- MNAT1 (MNAT1 component of CDK activating kinase)
- NPEPL1 (aminopeptidase like 1)
- NPR1 (natriuretic peptide receptor 1)
- PPP1R14B (protein phosphatase 1 regulatory inhibitor subunit 14B)
- PRCP (prolylcarboxypeptidase)
- REEP4 (receptor accessory protein 4)
- RNF34 (ring finger protein 34)
- RPA1 (replication protein A1)
- RREB1 (ras responsive element binding protein 1)
- SLC27A3 (solute carrier family 27 member 3)
- SMNDC1 (survival motor neuron domain containing 1)
- SNCA (synuclein alpha)
- SPINK2 (serine peptidase inhibitor Kazal type 2)
- SQLE (squalene epoxidase)
- SRC (SRC proto-oncogene, non-receptor tyrosine kinase)
- TEX10 (testis expressed 10)
- THAP11 (THAP domain containing 11)
- TRIM13 (tripartite motif containing 13)
- UBE2C (ubiquitin conjugating enzyme E2 C)
- UBQLN2 (ubiquilin 2)
- ZNF787 (zinc finger protein 787)

Down-regulated or lower (40):
GUF1 MELK PPP2R5D QTGAL PMEPA1 IGHM HSPH1 BSPRY EPB41L1 HADHA ARHGAP19 RUVBL1 DNAJB1 CASK NREP CENPC AHNAK DRD1 DSG2 BNC2 HCG4B PBX1 MAPKAPK5 MLNR AICDA
GAPDH BBS4 RBMS1 LYRM1 FN1 EML3 ACRV1 PHGDH BATF MBNL1 ARHGAP22 CLEC16A CEP135 PPID GCAT

Set: CPC015 A375 6H-cgp 57380-10.0
